Organism: Homo sapiens
Source: Harmonizome dataset Carcinogenome Chemical Perturbation Carcinogenicity Signatures
Set type: small molecule perturbation
Association: gene-small molecule perturbation associations by differential expression of gene following small molecule perturbation
Measurement: gene expression by L1000 assay

Increased expression (5):
ADO ADAM10 TSEN2 CHEK1 HYOU1

Decreased expression (9):
- FASTKD5 (FASTK mitochondrial RNA regulator 5)
- ADH5 (alcohol dehydrogenase 5 (class III), chi polypeptide)
- NT5DC2 (5'-nucleotidase domain containing 2)
- KRT14 (keratin 14)
- KDM3A (lysine demethylase 3A)
- REEP5 (receptor accessory protein 5)
- IFRD2 (interferon related developmental regulator 2)
- RALGDS (ral guanine nucleotide dissociation stimulator)
- TXNRD1 (thioredoxin reductase 1)

Gene list: CRCGN016_MCF10A.TP53.M_24H:C12
pcb126 with tbt perturbation at 24 h in MCF10A.TP53.M (Carcinogenome)
